CRCGN015_HEPG2_48H:L04
Homo sapiens, Harmonizome dataset Carcinogenome Chemical Perturbation Carcinogenicity Signatures

n-phenyl-p-phenylenediamine.hcl 98.8 um perturbation at 48 h in HEPG2 (Carcinogenome)

Set type: small molecule perturbation
Association: gene-small molecule perturbation associations by differential expression of gene following small molecule perturbation
Measurement: gene expression by L1000 assay

Increased expression (1000):
IL4R, TRIB3, STX1A, CDPF1, INPP1, FHL2, DNAJB2, FOSL1, ARHGEF2, H2BC21, CTSL, GTPBP2, TRIB1, IER3, ZFP36, QSOX1, LRP10, AARS1, ATP6V1E1, DRAP1, YARS1, P4HA2, CASC3, CPEB1, PRAF2,
MAPK13, SQSTM1, TXNRD1, SNAP25, RRAGC, REXO2, IFRD1, LOC128125814, LIF, TUBB6, TRIP4, SQOR, SPSB1, SERPINE1, RMC1, EGR1, SNAP91, GRB10, DGKB, HTR6, MTCH1, LARP6, RAB3B, KIF21B, VPS37C,
PTPRN, SH3BGRL3, PYGB, SARS1, CAMTA2, TRIM11, JUN, CAPRIN2, UBAP1, PCSK2, CARS1, CSRNP2, SPOCK3, NANOS3, IL1RAPL1, TERF2IP, SLC75A1, TIPARP, NR1H2, ARHGAP22, CPSF4, CORO2B, CAMKV, ZCWPW1, TMC7,
PLA2G4C, VPS16, SLC8A2, VPS9D1, RAB33A, ATF4, MYH9, PHLDA2, KDM6B, PRKCD, CDCP1, ARL8B, CALY, SLC22A17, NCF2, PHF1, SORCS3, DCLK1, BACH2, PIK3CA, TOLLIP, RUNDC3A, MAGEA8, SCG5, KLHL4,
PANK4, BECN1, PPARD, DRD1, APOL5, WDR13, PHF24, AOC2, DYNC1I1, CLCN4, LOC100652777, RIOK3, JOSD1, CSGALNACT2, GARS1, NACAD, PEA15, SLC30A4, KPLCE, GFPT1, SERPINB2, TOMM34, CEACAM1, CDIP1, ALAS1,
ZNF394, NXF3, PDE6B, HABP4, UPP1, ISG20, OR7A17, STMN2, PHLDA3, TRIM13, TTC4, RAB6B, GADD45A, RNF19B, PPP1R15A, CNKSR2, BACE2, CDKN2D, VPS37B, LRPAP1, ACTL6B, SCPEP1, RNF24, MTHFD2, TRAPPC14,
SLC9A1, FGR, GAK, DDRGK1, ZNF274, HOXA10, ABCC10, TAGLN3, B3GALT4, KCNQ3, B4GALT3, DUSP5, PSORS1C1, FLNC, KISS1, PSMB5, IL11, RPRM, ENTPD3, VAT1, NAMPT, RBPJ, TFE3, SEZ6L, POLD4,
HRK, DIRAS2, CAMK1G, IL36R, CLK3, GPATCH3, ITPKC, MAP1B, CLEC5A, TRIM62, TNFSF9, TFPI2, IDH3B, FAM131A, GABRG2, GAREM1, DENND4B, STYK1, OLAH, HLA-C, RAB3D, NAGLU, IL17RA, USP3, GPN2,
ZNF415, BCL2L13, CACNG2, KDM7A, AP3B2, UBR4, ENTPD6, SDF2, ADAMTS6, AK5, CRCP, TNIP2, PDGFA, CNTNAP3B, PARP8, SEC14L5, TREM2, ZNF23, ASNS, MICAL1, SMURF1, NMBR, KCNC4, STX3, RBCK1,
GPR25, HSPBAP1, GBA1, PLA2G7, VCY1B, CD8A, KALRN, MLPH, FRRS1L, GABARAPL1, SLC3A2, NUCB2, TRPA1, EDN2, IL37, FAM246A, HECTD3, NEFL, MAFG, XCR1, CD59, GPC1, MBD1, KRT32, MMP27,
SULT4A1, RRH, MAD2L1BP, RUSC2, RALA, ATG7, LIN37, YBX3, IGFBP3, TAS2R9, TANC2, H2BC12, SYNGAP1, SRPK3, FCER2, STOML1, LOC124900388, ELAPOR1, LOC124906280, KIAA0513, LMBR1L, KCNE1, DDX43, IL12A, CDK20,
MAG, GNAT1, S100A6, FEZF2, PARP6, NECAP1, AQP3, FYCO1, MARCHF3, EPHB6, APOBR, GNG3, RAB4B, MEF2D, POLR3F, NPTX2, KIAA0408, APBB1, TMEM156, RAB11FIP5, EXOC1, ADGRB3, S100A11, CELA2B, KCNH1,
MAPK8IP1, RASGRP3, IAPP, SMURF2, TAS2R7, PLEKHM1, DENND4A, PEF1, KIAA0319L, YJU2B, DAGLA, ALOXE3, NSFL1C, CLIP3, PORCN, PARP11, C5AR2, SHROOM2, TRIM21, CHIC2, DPYSL4, PRKN, ZNF549, P2RY10, RNF10,
CHFR, ST8SIA3, THSD4, ATG14, TMEM59, ACTR10, CASS4, GPATCH2L, HAND2, RAB3GAP1, NCR3, HINFP, ADORA2B, AMPD3, SERPINB8, RELA, TUBA4A, SBSPON, FAM90A1, ATG2A, MROH9, CHP2, PI4K2A, LONRF3, KDM6A,
AOAH, PDYN, IL12B, PLA2G2F, ABCB9, ENO2, STIM1, CACFD1, ITGAM, NOL3, PRAMEF10, GHSR, HLA-A, ADGRG3, NECAB2, TRADD, ENPEP, PTPRE, IFNW1, PYHIN1, SUN2, RGL2, DENND2A, KCNJ6, MTMR10,
OR7A10, PSMD2, GCC1, EGR4, OTUB2, IQSEC2, B3GALT5, LMO3, CRYM, ELOVL1, GDI1, ADCYAP1R1, UROD, AIPL1, ZNF536, TNIP3, SLITRK3, LZTR1, POU2F3, ZNF254, TJAP1, NDRG1, RASGRF1, HMGCL, SCN5A,
EMC3, SYP, ATG16L1, MAOA, ARPC1B, KLHL21, LHCGR, OR1E1, KCNS3, SLC4A3, MYCT1, ARHGAP9, PCDHGA5, TGFA, OPN1MW3, TSC1, BLCAP, TRIM36, NPC1, GMPR, ITGA5, PDE12, SCN3B, IMPG1, MAP2K1,
ELMO3, CSNK1E, PRKRIP1, SCGB1D2, PLSCR2, TRPM2, SARM1, GFRA4, FOXC2, ZNF133, SUCO, OTOR, ZNF585B, MYH4, BRS3, NCAN, H2AC6, UCP1, VPS11, TMEM144, UBE2L6, EIF5A2, MAPK12, HSD17B3, UGT2A1,
PRSS16, ELAVL4, PRTN3, TOR4A, LRRC8D, CDH9, H2BC3, ADAM30, MYO3A, SIGLEC5, TEP1, PTPRT, NIBAN1, HYI, NT5E, RGS17, PRMT8, ASXL3, CLEC2D, TPH1, HOMER3, TRIM8, MLNR, CACNA1C, TRIP6,
PRSS3, CALCR, MAF, NPAP1, ADAM18, UNC13A, RNF8, GAD2, PTPRF, AP1G2, KCNJ9, MC3R, ADAP2, MTUS2, NPVF, KCNJ14, UBE2A, PLEK2, TSPO, LDAF1, H2BC17, GBE1, KIR3DL1, CDK5R2, PFKP,
BUD31, POU1F1, ARAP2, GNAO1, SLC2A4, SH3GLB1, TAPT1, KRT86, ARMCX4, KCNV2, MCHR1, FURIN, BCR, SLC35G2, KCNB1, NDEL1, AGTR2, SLCO4C1, FGF22, TFIP11, GCLM, SPINT2, PRSS23, SPRYD7, SPG21,
SCGB2A2, MYH15, HPGD, MOSPD1, CETN1, ZFYVE26, TIGD6, THRB, SLITRK2, ZNF682, PLAUR, MTMR3, CNGA3, MAP3K9, SP100, RPS6KA6, ZXDB, TRIM68, GDAP1L1, NABP1, CSRP1, CCR3, ZBTB7B, CAP1, COLEC10,
DCX, PLA2G1B, HLA-B, TCHH, TAS2R13, TAB1, S1PR5, ZNF140, CRYBA2, SFRP5, FAABTP, FCAR, MEAK7, ATG4A, KCNJ3, PELO, FAM131B, PPP2R5B, HCRTR1, BSN, CD9, GHRHR, ATOSB, DUSP8, KLC3,
SLCO2A1, KIF1A, GPR75, SCN11A, GSAP, P2RX4, TINF2, EHD4, CMTR1, PAPPA2, SYN2, WNT6, RPS6KA1, TIMP1, CHRNA10, GRIK3, SEMA4A, ABHD4, CRYBA1, KCTD14, SHB, SIN3B, PANK2, EHF, CALCOCO1,
USP29, ATP8B3, ETV3, HLA-E, MORC1, WSCD1, HBEGF, ZNF506, OR1E2, AAK1, GSDMB, NUP58, OR2J3, TSC22D3, CDHR1, USP47, CPQ, RYR2, CCR9, NCDN, BTN2A1, SLC25A16, HRH4, TMEM184B, INHBA,
TRIM49B, IFNA5, OPN1SW, SLC10A2, TMPRSS2, ZFP91, CABYR, PRKCG, WNT2B, PEX5L, SERPINB10, MAP7D1, SCRT1, MKNK1, BTNL2, PSG2, ASIC3, FRY, MGAT4C, SKIC2, WIPF2, NAP1L2, MYLIP, TNFRSF1A, ETV7,
SEPSECS, HLA-DRA, SEC14L1, PMM1, CDC42EP2, DIABLO, STAT4, CCRL2, METTL25B, ZNF804A, BAK1, ATXN3L, WRNIP1, GPR85, CRHBP, LZTS3, PDE6C, DLGAP2, FRMD1, PDLIM4, BRINP1, MOG, SPATA1, CDKL1, ZSCAN9,
ANGPTL4, AGPAT4, ZBP1, SLC12A6, TCN2, CPNE6, GCM2, GPKOW, GLRA3, EML2, MS4A3, GLI2, VPS50, SPOCK1, MICALL1, SYNRG, CSN1S1, ZNF80, ERN1, CAB39L, PHF20L1, MVP, ALOX15, GHRH, SAGE1,
SIPA1L3, FGF23, PAX4, TEX12, MSTN, NEFH, IFNA8, PFKM, MAP1LC3B, LUZP1, PHYHIP, NIT1, KCNJ4, MNT, ZNF674, DOP1B, CABP5, GIPR, NUDT11, CAMK2B, STAC, CRISP2, CDH20, TCEAL2, ZNF471,
FSHR, SLC22A13, EXOC6B, ZNF74, WHR1, PIK3R5, USP20, GSDME, TRPM1, IKZF3, PCDH8, FABP3, NRDE2, TIMP2, DHRS7, HTATIP2, ALOX5AP, INS, DTX4, EZH1, TP53BP2, CHRNE, NOS1AP, RASAL1, CYP7B1,
HBP1, RFPL1, FBXO22, FOXN1, KCNA1, CNGA1, PMFBP1, LYST, FOXE3, DUSP28, RPS6KA2, CRYBA4, PADI4, TTC22, OR2W1, IQSEC3, MEGF8, PLK3, TAS2R8, PPM1E, LUZP4, WNT5B, ZNF234, CACNG1, ZNF780B,
RAB38, ZBTB7A, ZNF749, ARFGAP3, FKRP, CABP1, MAGEC3, SLC6A9, CDH4, NYX, AIFM2, ANKRD11, H2BC5, CHRM4, INSM1, RNF17, CEP15, PRDM9, CDY1, CARTPT, ZNF208, GNAT3, EGR3, ZNF343, HDHD5,
CCL4, OR3A1, MINDY1, TRHR, MAP2K5, KIFC3, CYP17A1, KRT5, MUC1, KIR3DL3, PROCR, SSR2, HEBP1, CHRM5, CFAP68, PHF21A, ZNF222, EPHA2, SLC5A4, DTX3, BNC1, MAU2, KRTAP5-3, OR12D3, PI4KA,
UPK1A, PLCH1, ZFP36L1, TRIM46, SV2C, GNRH1, NPPA, INSRR, FGF12, PRUNE2, RGSL1, ZNF214, SPICE1, MMAB, AIM2, ABL2, ADAM8, ZNF154, ETV6, ZC3H12A, ZBTB7C, SEC23B, CCDC144A, ST18, GPR132,
CRX, ASMT, ZNF440, LGALS13, AP4E1, SLC1A7, NCR1, OPTN, ARHGEF9, TMBIM1, HCN4, GPR3, ATRNL1, CABP2, TGFB1I1, GABRA5, KIR2DS4, MADD, BEND5, PSG3, S1PR2, OR1A2, STAT6, STXBP5L, TACR3,
POU6F2, LRRC8B, THBD, KLF8, GSC2, IL26, PDE6H, CLCA4, TREH, CLCF1, ST3GAL5, CST7, AICDA, N4BP3, KCNK3, SLCO1A2, PCSK1N, SMPD1, STARD3, NOP10, IL9, ZBTB22, JPH3, RGS4, PTPN12,
SLC20A2, LAPTM5, CFAP43, TNFSF12, IL2, ESM1, NCF1, SEMG2, TNFRSF11A, BTBD8, BTG2, PRH1-TAS2R14, GMEB1, PSG4, DOC2A, SZT2, CHST7, H2BC6, PCDH11X, SYT5, BEAN1, RRAGD, FASLG, IER2, DRD3,
SCG3, FEM1C, IGSF6, SPACA1, MTMR7, NFIX, CKAP4, CEBPD, NGF, WBP2, CBL, TAS2R16, ANKRD1, ATP8A1, TAAR2, GABRA4, MED15, LDOC1, CEP104, ZNF132, CLIP4, EXTL1, KIAA0930, ABLIM3, LYN,
COPS7A, HOPX, PTPN7, SLC2A11, MFSD6, AKAP5, FAM193B, RAD21L1, HSD3B2, BMP10, VCL, STMN4, UGT1A8, NR3C2, PLEKHG3, GABRQ, PGPEP1, SNIP1, NACA2, IL19, CCDC33, NSF, OR2F2, GUCA2B, CCL22,
ATP6V1G2, LAMB3, LYPD3, UBQLN3, PINK1, IRF9, TEF, KRT34, ENPP4, ZNF701, LAMTOR5, OR2B2, RRAGB, ELL, CEACAM8, RXFP3, TUT7, USH2A, PI4KB, CLDN4, LOC128966597, H2AC19, TRIM49D2, FSTL4, FMNL3

Decreased expression (961):
ALDH1A1, PLK1, HMGA2, APOA2, APOH, MCM3, PROS1, LBR, MCM10, KIF11, CCNA2, NEK2, BIRC5, TRIP13, FDFT1, MAD2L1, HMMR, HMGCR, KIF20A, PBK, VRK1, RFC3, CDCA3, OIP5, TOP2A,
CCNB2, SPC25, ASPM, HACD2, PARP1, KIF15, HADH, DLGAP5, KIF4A, CENPA, PRCP, CDC20, CRYZ, TTK, ASF1B, C5, GINS2, KIF14, MCM5, AURKB, CBX3, RPA3, KIF18A, CDC25C, DHFR,
BORA, NCAPH, PECR, CHAF1B, LYPLA1, ETFB, HNRNPA2B1, ADI1, AURKA, EXO1, ADH5, CHAF1A, TPX2, CASP8AP2, NUP85, MRPL3, PSMG1, PCBD1, THAP11, HAT1, FANCI, CCNB1, CDC45, CEP55, SPAG5,
EZH2, PARPBP, CETN3, HJURP, KIF23, POLA2, DECR1, FEN1, ACOD1, ASGR1, CENPE, MIS18A, BRCA1, MYO5C, ATP5PF, STMN1, POLK, CETN2, LSM6, FKBP3, SLC5A6, CEBPA, MCUR1, MSH2, TMEM97,
NME4, CCNC, AUNIP, LSM5, HIRIP3, MYBL2, DEPDC1, PCCB, MTHFD1, CDK1, IARS2, CDKN3, UQCRC2, MCM6, HMGB2, ANAPC15, CYCS, KIFC1, PSRC1, PRPF4, NUDT1, KIF18B, NCAPG2, SEPHS1, TDP1,
RMI1, CARHSP1, SRP9, HACD3, RPIA, ECH1, CDC6, DTL, PAXIP1, SNRNP25, STIL, GINS3, ENOPH1, FBXO5, AGBL5, WRAP53, CYB5B, G3BP1, NUP37, CIAPIN1, MKI67, PAGR1, ERCC6L, GLRX5, PALB2,
MCM7, ZBTB35, LOC112694756, CDCA4, PIMREG, HSPE1, LYZ, PPIH, MCM4, ERI2, UBE2C, GEMIN6, ARL6IP1, PRPSAP1, POGLUT2, HMGCS1, BCKDHB, POLA1, UBA5, RRM2, RHBG, SHCBP1, COQ3, CENPN, ICE2,
TF, GGH, DHX29, ISOC1, BMP4, ALDH18A1, LMNB1, MRPL19, ZMYM1, CFAP20, XPO1, TM9SF3, UXT, GCSH, TARBP1, CKAP2, UFM1, RUVBL1, PLIN1, CHEK1, TMEM135, FKTN, PDSS1, SORL1, DBF4,
RFC2, DDX46, HNRNPM, TK1, KPNA2, ODAM, EPB41L2, NCAPD3, SRSF3, NUDT21, PPM1G, B4GAT1, TMX1, DUSP9, CDCA8, UBR7, SKA1, IDI1, F7, KANSL1, UNG, SPDL1, HMGB1, KIF2C, MOCS2,
ARL5A, NUBPL, PLK4, SNRPD3, RAB33B, TP53RK, DCXR, RAB4A, DUT, PCOLCE, SMYD2, IFT81, TXNDC9, DPY19L4, TIA1, ALAD, POLE2, SEC23A, SNRPA, MNAT1, SCML1, CDK2, AHSG, ELP5, DCTPP1,
MRPL15, FGFR4, HSPD1, DCPH1, RBBP7, EML4, FIRRM, GINS1, GAA, ROCK2, ARMC1, DCUN1D1, PCLAF, ASB9, CDK4, MRPL39, AIMP1, KIF22, DEK, FASTKD3, ORC6, GPHN, PFAS, BANF1, CPVL,
ATP5MC1, PRDX5, ANP32A, TIMM13, NEK4, MDH1, PHF10, DHCR7, PIGP, PRPF38B, REPIN1, PSME2, MRPL30, HNRNPR, PTGES3, CHPT1, NNT, ABCE1, POLD1, UCHL5, PROM1, TMPO, ATP5F1C, PRMT1, CD4,
IDH2, PAICS, ANP32E, TOPBP1, HPRT1, RBP4, SRSF2, ITGB3BP, MPZL1, EBAG9, TACC3, TOB1, PIK3R4, QPRT, OSBPL11, TROAP, COASY, NHP2, AMBP, CPB2, TKFC, RFC4, RRS1, MRPL11, AGL,
DMXL1, DONSON, CCDC170, HSPA14, LEP, SRSF1, SERPINF1, C1QBP, BLM, TEDC2, MCMBP, NFYB, LRPPRC, TFDP1, HELLS, ECT2, RUVBL2, PSME1, CEP43, LOC102724594, RIOK2, SNRPF, GTSE1, ADD3, CCT6A,
ZMYM4, LIME1, AHCY, U2SURP, GPN3, APOC3, RMDN1, MGMT, CRTAP, THAP12, IDE, RAD51AP1, NDUFAB1, RBBP4, HMGN3, UBFD1, CKS2, CFI, NSMCE4A, MRPL12, POLE, ANKRD49, ACACB, TMEM100, NTHL1,
COA4, NCAPD2, SAP30, ZMYND11, CSE1L, RHOB, UBE2G2, GOLPH3, ATAD2, LSM3, SLC29A2, NUSAP1, CENPI, CD320, SUCLA2, POLDIP2, AGPAT5, NEIL3, IGF2, NDC80, SLC19A2, SOAT2, CSTF1, PON2, HS2ST1,
NUP43, PREB, B4GALT6, HSDL2, RFXAP, ATP5PO, MAGEA1, A1CF, TUBG1, SUV39H1, ERH, GMDS, XRCC5, CENPF, DDX1, ANAPC1, SERPINC1, BRCC3, NAA10, LANCL1, ADGRA3, STAT3, KIF20B, MNS1, PTTG1,
GPSM2, NDUFC1, C1QTNF3, SYNCRIP, KCTD3, NUP54, ALG5, SLC25A10, DSCC1, ABCD3, TMT1A, ADIPOQ, RPS6KA3, CLMN, SMC4, SCARA3, PPT2, SHQ1, POLR2D, DHRS11, SHMT1, CHRNA5, PMPCA, TECR, ECM2,
MMD, FABP1, MRS2, SNRPG, TFAM, RWDD3, CKAP5, ISOC2, MATR3, PSMB1, MRPS7, COL9A3, SLC7A6, ST20-MTHFS, MXD3, RWDD2A, MIS12, AKR7A2, PCYT2, GLT8D1, LYRM1, VIL1, SMARCD2, NUP160, WDR43,
MSH6, CD99, MPC1, ATP5F1D, ZSCAN5A, CDKN1B, APOM, SQLE, CHEK2, SLC27A5, TMEM14A, NCK2, POLR3K, SIGMAR1, NARS2, DTYMK, NDC1, MRPL48, TCOF1, CPSF6, CBFB, FXN, NUP210, TRIM28, PPIP5K2,
SSR1, ERAP2, HLA-DRB4, E2F1, HNRNPA3, UROS, SLC25A2, ZNF207, BLMH, MAT2B, MCCC2, NME1, GTF2H5, COMMD10, WDR18, DNAJC9, CHL1, XPO7, ICAM3, ZWINT, CENPM, EMD, H2AZ2, GRHPR, CENPX,
ACAA2, ITIH2, CCND1, TTC31, PNPLA3, BLOC1S1, EAPP, ACSF2, GATA4, FZD7, CLINT1, TTF2, LSM7, H1-10, NUP93, GDPD5, TAF9B, HDAC3, ROBO1, NAB1, DGAT1, HMGB3, IMPA2, FN3KRP, PM20D1,
FANCC, ECHS1, CNIH1, JADE3, PNPO, HNRNPK, LIPT1, RAD54L, THOP1, CYP4F12, APOA1, ARGLU1, AASDHPPT, PRC1, MRPL42, NDUFB1, CENPU, KDM1A, PLCXD1, IFT52, RACGAP1, DNAAF2, GAMT, HPD, NDUFA8,
VAV3, NUDT15, ERLIN1, CCT7, JRKL, AAAS, PSMA6, MYCBP, MRPS30, CNRIP1, ECHDC1, EIF3CL, LRP5, COQ2, HNRNPD, ACADM, MTCH2, GMCL1, GRID1, SLC27A2, LLGL2, NASP, RIDA, UBR5, SLC25A20,
DCP2, BCL7C, ASB13, SRMS, HAUS7, ZNF200, DSN1, RBMX, PPP1CA, P3H4, LMAN1, RHOT1, FMR1, LSM1, CBR4, ZNF217, UBE2N, AKT1, VDAC1, DCK, RPP38, EMC9, CASP6, PAQR4, TMEM243,
PDHA1, DDHD2, BUB1, PUM2, THOC1, POLR2L, PDE3B, CILP, DDR2, ERLIN2, SCD, PEBP1, SLC16A1, GINS4, NDUFA7, SERINC5, SUMO2, MPHOSPH10, ZWILCH, FZD6, CDC23, PARP16, SKIC8, ATP7B, UBE2NL,
BCLAF1, RABEPK, SLC17A9, EXOSC9, NSDHL, NHERF1, SDHD, PDIA5, NUTF2, CNOT7, REV3L, CLU, SULT1A2, HNRNPAB, PRRX1, PDIA6, SERBP1, PSMB3, E2F5, VPS54, CNNM3, ATP5MC3, PAFAH1B3, PCF11, GPC3,
COQ9, ATAD5, KCNK10, BUB3, ASGR2, SERPINA10, MRPL17, LZTFL1, NLGN4X, GEMIN2, PURA, ATP6V0E2, MAP4K4, PDHB, OXCT1, MAK16, IGFBP2, ALG8, RPS4Y1, TM7SF2, SCML2, POP5, PGRMC1, SIVA1, ILK,
NEDD4, UQCRC1, NUP205, MPHOSPH9, RCN3, NOAZFP, TUFM, DAAM1, TWSG1, NUDT6, TCTN3, MTUS1, HLTF, SNRPD2, SLC2A4RG, UGT2B28, DAZAP1, RNF144A, AKAP11, SUZ12, RDH5, INTS9, MSMO1, LRRC61, B3GNT2,
MAPKAP1, SLC38A3, HMGN1, RAI1, ANGPTL8, SEPHS2, GCFC2, MAT2A, MAGEA12, GYG2, BOP1, CDH2, COL5A3, COBL, CDH11, XRCC1, PIGF, DNA2, LDHD, ASH2L, CAAP1, PHB1, NCAPG, MAOB, RBM14-RBM4,
SLIRP, ORC3, RWDD2B, CCNF, TCF12, CLOCK, HNRNPU, SAC3D1, PRPS2, ACY1, MGST2, LRIG3, POLD2, SMC3, USP39, CEP76, CTSC, GGNBP2, HSD17B8, TUBA1B, FBF1, POLE3, MRPL34, NDUFB11, HYAL2,
LRBA, CNOT9, SPAST, PDGFRL, VASH2, SLC22A5, DYNLL1, PCMTD2, WDCP, EIF4E, DPM1, MRPS31, NCBP2, IFI30, LOC124905557, COX5A, MYH10, IPO5, UCKL1, TBC1D10C, MAN1A1, RHOBTB1, SGCE, CACYBP, FER,
RIOX2, RPS15A, METRN, ELOVL6, AGMAT, S100A1, DHRS4, ZNF443, PEX11A, LGR4, HMG20A, ID2, MED7, MTREX, BMPR1A, GALK1, TMEM38B, ESD, LARP7, ITIH3, CLN6, GALT, NUP62, CEP83, ALG11,
TSPAN13, REEP4, MDN1, FANCA, SYNJ2BP, ASDURF, CEP57, MTTP, ENY2, RFWD3, NUS1, NR1H3, AIFM1, ATRAID, GABPA, COQ7, EXOSC8, STUB1, NAE1, SORD, CARMIL1, MAZ, MRPL23, TGIF2, TMEM184C,
ELAVL1, BCCIP, SNX5, IFNAR2, AIMP2, FKBP5, PARG, CLPB, ABCG5, TRA2B, DNAJC15, SH3D19, CPNE2, CNOT1, GNA11, CHD1, IDH3A, GPS1, AP3S1, NID2, GMPS, ARID3A, PRR5L, GSTK1, ZDHHC14,
EPHA1, TMA7, PAPOLA, SIAH2, TRAM1, USP1, ATG5, STX17, CAPRIN1, TPGS2, HNRNPF, NUBP2, DDX18, PHOSPHO2-KLHL23, CCNE1, SDF2L1, MAP4K1, TTC27, EPB41L4B, MCRS1, CEBPZ, LOC122526780, PIGN, OLA1, PRRX2,
CYREN, GTF3A, LYRM2, WWC2, SLC35A3, GPD1, SPTSSA, TDG, HDHD3, CBX5, ZC3H14, DCLRE1A, MCM9, SLC25A1, FBL, RNASE4, CKS1B, STK32B, ACOT2, CHMP6, SLC30A1, HSD17B7, LRRC15, SESN1, GET1,
ZNF428, SH3TC1, MANEA, CEP131, PEX3, S100B, CDT1, TASOR, EHHADH, TSPAN7, LYSET, FANCG, DPH2, PDLIM2, HDDC2, EXTL2, PHYH, LRIG1, SEC31A, PRPF39, DNAAF5, PCDHGA3, SAA4, GGCT, PPP6C,
OSGEPL1, TIPIN, MDFIC, EPM2AIP1, WDR77, PRKDC, IMMT, TLR5, GIN1, DAG1, BST2
